# BRD-K96799727_-666_A673_6.0_h_10.0_um

Organism: Homo sapiens
Source: Harmonizome dataset LINCS L1000 CMAP Signatures of Differentially Expressed Genes for Small Molecules
Set type: small molecule perturbation
Association: gene-small molecule associations by differential expression of gene following small molecule perturbation
Measurement: gene expression by L1000 assay

Increased expression (108):
HMOX1 FOSL1 NTRK2 ALDH3A2 AKR1C1 CLIC4 TRIB1 C1S DUSP1 ME1 ABHD4 CD55 HSPH1 AKR1C2 MT1M DDIT4 HSPA6 SRC ZFP36 SLC7A11 ATF5 ASNS HBB CLEC2B MAP7
AKR1C3 NUP50 ALDH1A1 SLC3A2 GDF15 CEMIP HSP90AB1 TXN ALDH3A1 CDKN1A AQP3 BTG2 PELI2 CTH NAMPT EGF MMP10 KLF4 RAB5IF MAFB PSMD14 TRIM16 SLC47A1 CCN2 ABCB6
F3 NQO1 DNAJB1 SGK1 NQO2 PMAIP1 ALDH1A3 CCN1 SORD FOLR1 GADD45A IARS1 SIK1 MUC5B BMAL2 GCLM MSMB GCLC UBXN4 COCH JUN FXYD3 WARS1 JUND HOXA10
ATF3 KCNJ15 CBR3 SLC1A5 EPHA3 TSPAN1 PIR EIF2S3 CEBPA DAPK1 S100A2 FOSB CHAC1 CLU FOS HERPUD1 EHF TCF4 TGFBI TALDO1 EGR1 HSPA1A GABARAPL1 AQP1 NEAT1
ADM HSPB8 LOC100505650 PPP1R15A ALDH1A2 1060P11.3 TSC22D3 TXNRD1

Decreased expression (57):
ABCG2, ACTG2, AKAP13, AMIGO2, AREG, ARMCX2, ASPH, BCHE, BCL2A1, CCL20, CCNF, CD81, CDC20, CP, CRABP2, CRIP2, DGKZ, DHCR24, EFNB2, FABP4, GALNT10, GOLGA8A, GREM1, HADHA, HPGD,
INHBB, IRS1, ITM2A, KIF2C, LPCAT1, LRIG1, METRN, MMP9, MSMO1, MT1X, MYBL1, NAV2, PAPSS2, PBX1, PDLIM3, PEG10, PI3, PLAAT3, PLK1, POLD4, PSRC1, PTTG1, SCG5, SH3BGRL, SLC75A1,
SORL1, TIMM17B, TM4SF4, TPM2, TRIB2, TSPAN12, USP13
